Organism: Homo sapiens
Source: Enrichr library LINCS L1000 Chem Pert
Set type: genes differentially expressed after treatment with a drug or compound
Resource: https://clue.io/

Up-regulated or higher (176):
CDC14B, STUM, SKIC8, BACE2, DLGAP4, GNAS, GINS3, DSG2, COL4A3, E2F3, ALG8, P2RY2, ARID1A, KANSL2, CASQ2, TEF, ARRB2, HAGH, CACNB2, DNAH3, CXCL10, HMOX2, AP3S2, BTN2A2, DMAC2,
FBXO24, CDK13, BATF, PTPRC, IQGAP1, PLS1, CLTA, AKR1C2, FAM53C, ARHGAP33, MTMR7, EHBP1, HLA-DRA, CAT, ABL1, DICER1, ARFGAP1, HEG1, PRPF4, ZNF91, CEP63, DRD1, ZNF586, COPS8, CPNE6,
HMGXB4, CCL4, COPS7B, DDB2, PRCP, APOE, RIPOR1, PYCR1, ALDH7A1, SDHAF3, F7, CCDC86, ZRSR2, ANXA7, C1QB, AKAP9, ARHGAP28, CCDC6, C11orf71, STX1A, ABCA5, DOCK2, PATJ, ARHGAP35, MIF,
CCNA1, TMEM230, HNRNPH3, CRNN, C5, ATN1, CYP4A11, AMDHD2, ENPP1, TCP10L3, PVR, APMAP, HSPH1, CDKN2A, C1QA, BAP1, NPY, GRK6, EPHA3, CYLD, FCGR2C, NOTCH1, CHMP4A, KIF18B, GTF2H3,
HIC2, CA12, DNMT3L, DNTTIP2, CARMIL1, ACTL7A, ASMT, CCDC144A, NR2E3, CREG1, ZNF862, DCHS2, KCNK10, EPS8L1, CAPN9, ANXA11, BIRC2, CD3E, LSM14A, CEP97, AKAP13, PGAM1, NAXD, CORO1A, COL1A1,
CLPX, CMA1, ATXN2L, CRISP1, GOLGA1, UTP14A, IGHM, ATP5MG, AHCY, H2AX, AK2, BAX, CTBP1, RELB, ANKRA2, CD8B, CCND2, BBIP1, CTSS, CIB2, GMFB, ATF1, RETREG2, ADAMTS7, ACTB,
SDHB, PTK2B, MTERF3, ZPBP, NUDCD3, DKFZP434A062, CACNA1D, CYP11A1, AAK1, IMPDH1, AURKA, BHMT2, ATAD2, AMZ2, ARL4C, EIF4B, EN1, CPOX, DDX42, ABR, NSG2, KTN1, ZNF93, TANC2, ITM2B,
CD33

Down-regulated or lower (118):
AAGAB, ABCC9, ACKR1, ACTR2, ACVR1, ADRB3, ADSL, AGXT, ARHGAP25, ARL6IP4, ASB4, ASGR1, ATG3, ATP2A3, BCAN, BPESC1, CABIN1, CALML3, CAMSAP1, CAPZA2, CAPZB, CARS2, CASP3, CASP6, CCDC88A,
CCNT2, CD40, CD7, CDK5RAP3, CDV3, CHL1, CISD1, CLIC3, CLTB, CMKLR1, COA1, COL5A1, COL6A2, COL7A1, COX6A2, CPA4, CRHR2, CROCC, CSNK2A1, CSPG5, CTNND1, CYFIP2, CYP1A1, CYP2A7P1, CYTH1,
DAXX, DCLK2, DDX3X, DEGS1, DMAC2L, DNAJC6, DOCK6, DPF2, DUSP4, EEF1E1, EFEMP2, EIF4A1, EIF4E, EIF4G1, ENO3, EPHA3, EVI2B, EYA2, FAM107A, FBN1, FEV, FGA, FHL1, FHL2, GABRR2,
GAL, GBX1, GDI2, GNAT1, GOSR2, GPATCH8, GPR137, H3C8, HFE, HR44, IFNA14, IGFBP3, IL13RA1, JMJD6, LDB3, LMO4, MATR3, MBNL1, MTMR2, MYL9, NRF1, OPLAH, PAK6, PCM1, PIK3C3,
PKLR, PMS2P3, PPP1R15A, PRDM14, PTCH1, RBMS1, RERE, RNF167, RPIA, SASH3, SMARCC1, SMNDC1, TRMT5, TSPAN3, UBE2L6, VPS72, WDR83OS, XPNPEP1

Gene list: CPC006 THP1 6H-hdac6 inhibitor isox-10.0
